Organism: Homo sapiens
Source: Harmonizome dataset DeepCoverMOA Drug Mechanisms of Action
Set type: drug perturbation
Association: gene-small molecule associations by differential expression of gene following small molecule perturbation
Measurement: protein expression by mass spectrometry

High expression (100):
RGN, ZFHX2, PCLO, PAIP2, TSR2, CHMP3, ENO1, NAA38, CCDC57, PTMA, PMS2, RWDD1, CLNS1A, NDUFAB1, GUCD1, USH2A, PEX5, RPL36A, RTL6, ANP32A, TIPE1, FAU, PDGFRL, ZNF394, GTF2A1,
GREB1, TOX2, MXRA7, SLC26A2, PTMS, LYST, COMMD8, ARFGEF3, RCN2, SMO, HELQ, SYNPO, BDNF, CCDC43, MAP2K5, YIF1B, LACTB, MYZAP, ZNF250, APBB1, ARL2BP, HGH1, PROSER3, DRC9, METTL22,
IFITM3, NUCKS1, NAP1L1, RPL36AL, KLHL15, SURF2, EEF2KMT, TSEN15, DPP4, CYBA, BRWD3, AIRIM, UBE2R2, FAM124A, SLC25A11, DMAC2L, ASAP3, RGPD8, MYL3, GID8, SPTA1, RGP1, TRAPPC6A, MARCHF7, PRRX2,
RPS26, TCTN2, RPL32, CEPT1, RPLP1, ATXN2, EED, RPS26P11, ASF1B, LIN7A, MAN2C1, C5orf22, ADSS1, ZNF483, GTF3C6, COQ4, H2AC18, RAD51, RETREG2, RBPJL, FN1, PRKCQ, HACE1, ZSCAN5A, ABHD11

Low expression (99):
ZKSCAN2, PSEN2, ANKRD24, TOMM5, NOTCH3, SBSN, MICOS10, DLG1, RPAIN, CDK14, BID, GVINP1, MT1X, SIGIRR, BRD7, CUX2, S100A6, REV3L, GATC, PPP1R26, AZGP1, SLC61A1, MARCKS, PRDX1, HNRNPU,
ST13, CCNQ, MAGEE1, LSM7, FKBPL, GABPB2, MAGEB1, GLRX5, NFKBIE, RPL37, CETN2, H4C1, APOE, MTRF1, SUMO2, TFCP2L1, SEPHS1, SLC66A2, C12orf57, GEMIN7, COXFA4, RNF26, MFSD8, VAMP8, ARG2,
SH3YL1, ANTXR2, INHBA, CYP1A1, TPM4, PFDN2, MARCKSL1, NPDC1, TLR9, PDIA4, ZNF652, FAM117B, FZD7, SPPL2A, PTPN18, BTBD3, F8, BOLA1, ITGA6, RNF19A, CINP, ZNF175, ZNF91, MRPL20, HROB,
ZFAT, ZNF431, DNAH1, TREX1, EEIG1, FSTL3, FAM174A, NR4A1, NLRP1, SF3B4, FUBP1, TRIB3, CALB2, SUMO3, CDC42, TIAM2, H2AC21, MRPL35, TMT1A, INO80D, CMC4, ZFTA, CBR3, ATOX1

Gene set: Cimetidine
A member of the class of guanidines that consists of guanidine carrying a methyl substituent at position 1, a cyano group at position 2 and a 2-{[(5-methyl-1H-imidazol-4-yl)methyl]sulfanyl}ethyl group at position 3. It is a H2-receptor antagonist that inhibits the production of acid in stomach. (Chemical Entities of Biological Interest Ontology, CHEBI_3699)
Link: https://pubchem.ncbi.nlm.nih.gov/compound/2756
